# CPC005 HA1E 24H-purvalanol a-10.0

Organism: Homo sapiens
Source: Enrichr library LINCS L1000 Chem Pert
Set type: genes differentially expressed after treatment with a drug or compound
Resource: https://clue.io/

Up-regulated or higher (113):
AARS1, ABCA1, ACD, ACTL7A, ADAP1, AFF1, ANKRD12, APMAP, APOA1, ASGR2, ATP1B1, B3GNT1, BAG3, BHMT2, BMP3, BRD3OS, C2CD2L, CA3, CADM3, CAMSAP2, CASKIN2, CD81, CDC14B, CDH3, CHRNA2,
CLN3, COPS8, CPOX, CYCS, CYP2A7P1, CYP2E1, DDB1, DNAJB2, EID1, ENPP1, EP300, ETF1, EYA2, FASTKD2, FCN1, FGFR3, FZR1, GPATCH8, HBS1L, HHLA1, HLA-DRA, HMGN5, HNRNPDL, HSPB6, ICA1,
IFNGR1, IGHMBP2, IL12A, IL6ST, INPP5B, ITCH, JMJD7, KCND3, KRIT1, KRT5, L1CAM, LAMA1, LAP3, MAPRE3, MYC, NCAPD2, NFKBIB, NOX1, NPAS1, NPAS2, NPDC1, NPEPL1, NPHP4, NR1H2, NR4A2,
NR4A3, NSUN5, PCBD1, PHKA1, PIP4K2A, PKLR, POU5F1P4, PPP1CA, PRAMEF11, PRDM10, PRDM16, PRX, PTMA, REEP4, RPA1, RPAIN, RREB1, RTN3, SHC1, SLC25A46, SULT1E1, SYNRG, TAF6, TANK, TCF12,
TCTA, TGM2, TGM3, WASHC3, WFDC8, WNT7A, WSB2, XIST, YME1L1, ZBTB24, ZNF451, ZNF821, ZNF83

Down-regulated or lower (104):
AAK1 ABCB6 ACAT1 ACSBG1 ADAMTS2 ADGRB3 AMACR ANKRA2 ANKRD36BP2 APOC2 AQP1 ARHGAP35 ARID5B ASB1 ASMT ATP6V1D ATP9A ATRX ATXN7L1 BAZ2A BCLAF1 BCR BET1 BLZF1 BTC
BZW1 CA12 CAMK1G CARMIL1 CBX3 CCDC59 CCL18 CCL8 CD69 CD7 CD84 CDC40 CDC42SE1 CDK10 CELSR3 CENPN CEP72 CFLAR CHI3L1 CHMP1B CIAPIN1 CLDN7 CLEC4M CMPK1 CORIN
CPA2 CPNE3 CREM CTNND1 CYP2A7 DEPDC5 DHRS7 DLGAP1 DMP1 EIF2S2 ESS2 FAM13A FMO2 FN1 FNDC4 GAPDH GFI1B GJB5 GNAS GPRASP3 GREM2 GRN GULP1 HAO2 HROB
IL27RA JADE2 KAT7 KHDRBS3 KIF5C KXD1 LYRM1 NALF2 NOTCH1 NPRL3 NTRK2 OXCT1 PLXND1 POU3F2 PPP2R5D PRKACA PRY REX1BD RFC2 RPN1 RTL10 SLC5A6 SMNDC1 TRIB1 TSPAN3
TWF2 URI1 XBP1 YJU2
